penbutolol
Homo sapiens, DSigDB

Evidence: expression signature from Connectivity Map microarrays

Up in HL60 cells (1):
- RCAN1 (regulator of calcineurin 1)

Up in MCF7 cells (4):
- ATF3 (activating transcription factor 3)
- DDIT4 (DNA damage inducible transcript 4)
- EGR1 (early growth response 1)
- GDF15 (growth differentiation factor 15)
